Organism: Homo sapiens
Source: Harmonizome dataset LINCS L1000 CMAP CRISPR Knockout Consensus Signatures
Set type: gene perturbation
Association: gene-gene associations by differential expression of gene A following perturbation of gene B
Measurement: gene expression by L1000 assay

Increased expression (250):
IFI27, ISG15, KRT14, IFIT1, AREG, USP7, SCGB2A1, MX1, SCGB2A2, BST2, HSPA1A, OAS3, ST6GALNAC2, MATN2, DSP, PODXL, MGLL, ADIRF, COL9A3, TNS3, IFI6, GOLGA8A, LGALS3BP, SLC20A1, KRT8,
DUSP7, KRT23, DOCK9, MBL2, STK10, PLAT, TPD52, NOTCH2NLA, CXCL14, IFI44L, SLC26A2, MSLN, LAMP5, CHST15, VPS28, IFIT3, GPX3, RGS5, ADGRF5, CLIC5, IRF7, G0S2, REEP1, PEG10, GOLGA8H,
EMP2, IGF1R, SERPINB5, CCN2, SCGB1D2, LAMB3, IRS1, OLFML2A, SNAI2, FABP4, TM9SF3, SEMA5A, OXTR, ETS2, SLC38A1, AKR1C2, KANK1, APOLD1, ADGRG2, LAMA5, SLC75A1, SLPI, TAP1, TRIM29, PTCH1,
PKD1P1, BRD2, SERPINA5, HEY1, FZD10, OAS1, MEIS1, CRABP2, RGCC, SCUBE2, PLPP2, MPDZ, KRT5, GAS6, KLK6, HERC6, IGF2BP2, IRAK1, TXN, AMIGO2, SLIT2, NPIPA1, QPRT, KRT17, KLC1,
TIMM17B, HSD17B2, PDCD4, OXA1L, DDX21, TM4SF1, ID1, PRNP, MX2, SCRIB, SPARCL1, CDH1, SGCE, ANXA5, PIK3C2B, JMJD1C, AOPEP, SPRY4, PUF60, PLLP, HIP1, PLAAT3, CHMP2A, RIGI, GREM1,
LOC105375355, SQLE, CPT1A, CTSA, TSPAN3, COL6A1, TNFRSF10B, HNRNPA2B1, EEF1A2, RSAD2, PTN, PRRC2C, CBX1, MRPS16, ECM1, ADCY9, DTX4, LAMC2, PIEZO2, PBX3, XIC, MRPS30, PNN, ANO1, PARP12,
DHRS2, IER5, SMC1A, INHBB, FBXO2, AKR1C1, SUSD6, SIDT2, IFI44, JMJD6, FYN, MCAM, EFNB2, AMOTL2, PELI1, MTUS1, VCL, IGF1, ZC3HAV1, IST1, RABEP2, TFAP2C, SLC27A6, KLF5, L1CAM,
LY6E, DDX3X, RBM15, RRBP1, CGA, PDGFRA, TRIO, HERC5, EIF6, SEC14L1, CDIPT, HELLS, PSMA7, NCOR2, RET, KLK10, ACKR3, TPPP3, HOMER1, SYNM, SPATS2L, CDV3, CYP4B1, CST1, KIF14,
EEF1D, TIMP3, FGFR1, S100A7, FOXJ3, DMTF1, TMPRSS4, FBXW12, GRAMD2B, PERP, OTUD4, STIP1, INSR, NR2F6, SLC2A6, BBX, SGPL1, TAGLN, TWIST1, COL14A1, PLXNA1, ELAC2, SGK1, RYBP, HSPB8,
NOLC1, SFXN3, FOXF1, LYRM1, RFX5, KRT18, SIK1, TXLNA, APOD, ZNF721, LONP2, SEPHS2, KCNK1, LARP1, VWF, FAM13B, EDNRA, MET, SPAG9, TRAF3, HNRNPAB, SIGMAR1, IL6, SLC39A14, HMGA1

Decreased expression (250):
LTF, HBD, S100A8, TMEM158, GALNT12, CDC20, LPAR6, CSRP3, SLC4A1, NIBAN1, S100A9, SNCA, TARP, TPD52L1, LYZ, CITED2, SLC6A8, LCN2, PRUNE2, ALAS2, EFEMP1, ALOX5AP, RPS4Y1, CD2, AHSP,
CNN3, IKZF1, IKBKE, CHI3L1, CSTA, DNMT3A, CYBB, IGFBP2, PDZK1IP1, SPTSSA, MMP12, PRKACB, DEFA4, PRKCB, MNDA, NFATC3, TPM4, GCA, CCNB1IP1, ALOX5, CD52, SLN, RHOB, UGP2, IL2RG,
DUOX2, SLC25A14, SELENBP1, APOBEC3G, CD3E, CEP15, RASGRP1, CYP1B1, CD8A, DHDDS, CTSS, KLRB1, PLBD1, ACP3, DCLK1, PRKAR2B, RCBTB2, TMEM14B, BPI, GUCY2C, GYPC, CIAO3, BLVRB, H1-0, LSP1,
RPA2, IL2RB, CD3D, SLC2A5, RAD23B, PCP4, CEACAM8, RARRES1, QDPR, P3H2, MS4A1, LTB, CAMP, KDM5D, MS4A3, ERAP2, ANO3, MT3, AK4, DLK1, TSPOAP1, PEA15, PARM1, ELANE, ITK,
CPA3, CST7, PHB2, PTPRO, PRAME, CHEK2, MPO, SNAP25, LY75, BCL11B, ENO2, SELL, RNASE6, CA11, EPB42, CDK14, MEIS2, SERP1, CRYM, CD48, NUSAP1, GDI2, CD1E, CARMIL1, COX7A2L,
CD1C, MMP9, BCL11A, NMT2, CD86, PDP1, TLR1, TCEAL1, LOX, FCGR2B, CNTN1, ITGAM, DNTT, NRGN, DHRS9, DEPTOR, ARMCX1, PMM1, LCK, DAZAP2, LXN, RGS4, NEK2, ANKRD49, GALNT7,
HBB, ACSS3, CHKB, GARS1, DHRS3, EPHX2, CD1B, CNOT4, YWHAH, CLEC4A, AKAP7, PPP3CB, RBM3, CHST2, GFAP, ITGAE, RANBP1, RAB27A, PKIG, PTPN22, TREM2, CD84, ARPP21, MMP8, DIRAS3,
FPGS, CCR5, EMX2, DES, CXCL5, GPNMB, AIF1, CD247, CA9, NDRG2, P4HB, GALC, LST1, PF4, C1RL, ATG5, CLEC5A, HMGN4, CAPZB, SSBP3, MT1G, DRG1, ORC4, FCN1, IGFBP5,
HNMT, CASC3, TPK1, MYBPC1, MAL, TBX21, FYB1, GZMA, SNX6, NPL, BIRC5, EPHA4, MSMB, PRF1, ZNF274, IL33, LRRC40, MAPK1, MPP1, NRN1, HSPB7, PSME1, NTS, FABP6, ALDH1A2,
CHGB, TGFBI, DCK, LMOD1, SORBS2, CCNA2, GNLY, POP4, BIN2, SMAGP, GPSM3, TSPAN6, CTSH, CADPS2, STAT4, EAPP, CHI3L2, EFHC2, OLFM4, IGSF6, FOXG1, MAD2L1, MAN1C1, GAP43, SULF1

Gene list: SIRT6
sirtuin 6. This gene encodes a member of the sirtuin family of proteins, homologs to the yeast Sir2 protein. Members of the sirtuin family are characterized by a sirtuin core domain and grouped into four classes. The functions of human sirtuins have not yet been determined; however, yeast sirtuin proteins are known to regulate epigenetic gene silencing and suppress recombination of rDNA. Studies suggest that the human sirtuins may function as intracellular regulatory proteins with mono-ADP-ribosyltransferase activity. The protein encoded by this gene is included in class IV of the sirtuin family. Alternative splicing results in multiple transcript variants.[provided by RefSeq, Jul 2010] (NCBI Entrez Gene Database, 51548)
Link: https://ncbi.nlm.nih.gov/gene/51548
